Organism: Homo sapiens
Source: Enrichr library LINCS L1000 Chem Pert
Set type: genes differentially expressed after treatment with a drug or compound
Resource: https://clue.io/

Up-regulated or higher (44):
ACTL7A, AKAP13, ARHGAP25, ATAD2, ATG9A, ATP2B1, AURKA, BHMT2, BTF3P11, CAMSAP2, CAPN10, CDC5L, CDO1, CGA, CORO1A, CREB3L1, CTBP2, DDB2, DDX28, DPM2, DPY19L1, EGR1, FAS, FRZB, FST,
GNL3L, GYS1, HCG4B, ITIH4, ITPK1, KIR3DL1, KPLCE, PKP3, POLR1HASP, SH3BP5, TIPARP, ZNF839, ZNF84, ZNF93, ZNRF4, ZP2, ZRSR2, ZZEF1, ZZZ3

Down-regulated or lower (42):
- ADAM28 (ADAM metallopeptidase domain 28)
- AHCYL2 (adenosylhomocysteinase like 2)
- ANGPT2 (angiopoietin 2)
- AP2S1 (adaptor related protein complex 2 subunit sigma 1)
- ARID4B (AT-rich interaction domain 4B)
- ASPH (aspartate beta-hydroxylase)
- ATP6V0C (ATPase H+ transporting V0 subunit c)
- ATRX (ATRX chromatin remodeler)
- B3GALT1 (beta-1,3-galactosyltransferase 1)
- BABAM2 (BRISC and BRCA1 A complex member 2)
- BBX (BBX high mobility group box domain containing)
- BLCAP (BLCAP apoptosis inducing factor)
- CCNC (cyclin C)
- CD163 (CD163 molecule)
- CD300A (CD300a molecule)
- CDH17 (cadherin 17)
- CIAO3 (cytosolic iron-sulfur assembly component 3)
- CPNE6 (copine 6)
- CPPED1 (calcineurin like phosphoesterase domain containing 1)
- CYLD (CYLD lysine 63 deubiquitinase)
- DEFB1 (defensin beta 1)
- DLGAP1 (DLG associated protein 1)
- DTNA (dystrobrevin alpha)
- EHD1 (EH domain containing 1)
- EIF1AX (eukaryotic translation initiation factor 1A X-linked)
- EPB41L1 (erythrocyte membrane protein band 4.1 like 1)
- FKBP14 (FKBP prolyl isomerase 14)
- GATA2 (GATA binding protein 2)
- GJB5 (gap junction protein beta 5)
- GNA11 (G protein subunit alpha 11)
- H2BC5 (H2B clustered histone 5)
- IFNA2 (interferon alpha 2)
- IGHM (immunoglobulin heavy constant mu)
- LSR (lipolysis stimulated lipoprotein receptor)
- MSH6 (mutS homolog 6)
- OXCT1 (3-oxoacid CoA-transferase 1)
- RAI14 (retinoic acid induced 14)
- RFC2 (replication factor C subunit 2)
- STMN1 (stathmin 1)
- TWF2 (twinfilin actin binding protein 2)
- YWHAE (tyrosine 3-monooxygenase/tryptophan 5-monooxygenase activation protein epsilon)
- ZWILCH (zwilch kinetochore protein)

Set: CPC018 NPC 24H-mycophenolic acid-10.0
